# Htt Down-Regulated Genes In Mouse MEFs GSE11139

Organism: Mus musculus
Source: Enrichr library HDSigDB Mouse 2021
Set type: gene signatures collected for Huntington's disease research
Resource: https://www.hdinhd.org/

Genes (153):
Crybb1, Gsta13, Traf6, Unc119b, Pacc1, Rassf5, Pkd1l2, H3c13, Bmp2k, Bpifa2, Mpzl1, Slurp2, Rad23a, Pigm, Tm9sf3, Lsm12, Cyp1b1, Clip1, Gsx1, Gja8, Vdac3, Gmppa, Nipsnap3b, Stox1, Ergic3,
Dync1h1, Kctd18, Bcl6b, Cyth4, Pin1rt1, Hsp90aa1, Slc25a38, Ereg, Arhgef25, Slc35a5, Snu13, Ern1, Foxb2, Rbfox2, Fxn, Gja1, Rplp2-ps1, Ptpdc1, Emc8, Phlpp1, Rfx5, Tgfb2, Cdk2, Pde6d, Bcan,
Mapk6, Pde1c, Lpcat1, Krtap5-24, Celf4, Efhc2, Eral1, Tnrc18, As3mt, Crtap, Dmtf1, Tbx19, Tbc1d21, Tacc1, Fjx1, Mx2, Bcl2l2, Lrrc25, Kdm4a, Ccdc32, Gdi2, Cacna1f, Fkbp2, Cdc34, Txndc15,
Rbfox1, Dpysl2, Cd79a, Gpc5, Csf1, Azi2, Lamp5, Map3k7cl, Itgb6, Aqp7, Nin, Vcf1, Rev1, Gpatch8, Ddx50, Bcl3, Wnk4, Hykk, Ankrd12, Plaat3, Dao, Cdc37, Rnf166, Cbx8, Prps2,
Slc24a2, Fam219b, Ppp6r3, Cdkn2a, Rab11b, Ap3s1, Luc7l3, Tmem128, Hnrnpa1, Ostf1, Otop1, Tcap, Ammecr1, Usf2, Tcf21, Gdpgp1, Tfam, Crh, Srek1, Galnt11, Atp8a2, Cpne1, Dvl3, Kcnc3, Dctn4,
Eef1g, Fchsd1, Bcs1l, Bmp1, Vcan, Stk32b, Tasl, Disp1, Grin3b, Fyttd1, Ankrd34b, Cylc1, Pxdc1, Dleu7, Cap1, Pld2, Gnb1l, Cd276, Wdr62, Emilin3, Chst5, Hhip, Armcx1, Tlr2, Fbxl14,
Cetn3, Slc2a2, Kif21a

Study: GSE11139
